Silenced gene: H2AZ2
Species: Homo sapiens
Database: CM4AI KOLF21J CRISPRi Gene Perturbation Atlas, Harmonizome

Up-regulated genes (239):
ABCG5, ABTB1, ACSBG2, ACSM4, ACTR6, ACTR8, ADAMTS16, AGXT2, ALLC, AMPD1, ANKRD36, APOA1, ASDURF, ASF1A, BAHCC1, BCAR3, BICD2, BMP3, BPIFC, BRAP, BRINP3, BTC, C16orf78, C18orf63, C8orf48,
CAPN14, CARF, CCN3, CDIN1, CELF6, CFAP65, CLEC12A, CLEC17A, CLNK, CLRN2, CNGB3, CNTFR, COX7B2, CPNE4, CRIP1, CRYGN, CSNK2A3, CTXND1, CX3CR1, CXCR6, CYP2E1, CYP4Z1, DDX53, DEFB119, DEPP1,
DES, DMPK, DMRTC2, DNASE1L3, DUSP9, EHD4, ENPP6, EQTN, ERICH6B, ESPNL, ESRRB, FAM151A, FAM240C, FAM81B, FGFBP2, FPR1, FPR2, FZD1, GABRA6, GAD2, GBP6, GJA5, GJB5, GLUD2, GMIP,
GNB4, GOLGA8N, GOLPH3, GPD1, GPR179, GPRC5A, H1-8, HAO2, HEATR9, HLA-DQB2, HLF, HTR3C, IGFBP1, IHH, IL33, IL36R, IRF5, ISLR2, ISY1, KAZALD1, KCNS1, KDM4A, KIAA1755, KIF22, KLHL6,
LBHD2, LDHC, LEKR1, LGALS14, LGSN, LHFPL7, LIMS3, LMTK1, LOC102724877, LOC107986837, LPAR5, LRRC32, LRRC36, LUZP4, LY6S, MAGEB17, MAS1, MDM4, MEIG1, MIMS2, MRC1, MTMR11, MUC13, MUC20, MXRA5,
MYO7A, MYOM2, MYOT, NAAA, NACA2, NLRP3, NMRK1, NOBOX, NOPCHAP1, NOTUM, NPIPA8, NRN1, OCM, OR10AG1, OR5A1, OSGIN1, P2RY10, P2RY2, PABPC1L2A, PARP14, PAX7, PCDHB11, PCDHB13, PCSK5, PDK4,
PEX12, PFKFB1, PLA2G2A, PMP22, PNMA5, POF1B, POPDC2, POTEF, PPP1R9B, PRAP1, PRSS33, PTPRH, RAB44, RAD9B, RAMP1, RASL10A, RHAG, RICTOR, RNF217, RORA, RTL9, RUNDC1, S100A9, S100G, SCGB1A1,
SCGN, SCN10A, SERPINA11, SGCA, SGCG, SH3BP5L, SHOX, SIK2, SLC10A5, SLC15A5, SLC16A8, SLC25A47, SLC35A4, SLC6A18, SLC6A2, SLC7A9, SLC8B1, SOSTDC1, SPATA25, SPATA3, SPATA31G1, SPINK1, SPINK13, SPMIP10, SPMIP9,
SPRR1B, SPRR2F, SRPK3, SRSF2, SSTR5, STMN4, STX11, TAC3, TAL2, TDRD6, TEX46, THBD, TM4SF1, TMEM215, TMEM45B, TMPRSS6, TOMM20L, TPTE, TRAF4, TRIM10, TRIM72, TRIM73, TRPC7, TSHZ2, TSKS,
TTC36, TUBA3E, UBA7, UBXN10, VARS1, VARS2, VN1R1, VSIG10L2, WNK4, XXYLT1, ZCCHC2, ZDHHC11B, ZNF618, ZNF655
